Organism: Homo sapiens
Source: Enrichr library Old CMAP
Set type: genes differentially expressed after treatment with a drug or compound
Resource: http://www.broadinstitute.org/cmap/

Up-regulated or higher (100):
- DDX3X (DEAD-box helicase 3 X-linked)
- LSM5 (LSM5 homolog, U6 small nuclear RNA and mRNA degradation associated)
- URI1 (URI1 prefoldin like chaperone)
- DIP2C (DIP2 acetate--CoA ligase C (putative))
- FCGRT (Fc gamma receptor and transporter)
- SURF1 (SURF1 cytochrome c oxidase assembly factor)
- ASXL1 (ASXL transcriptional regulator 1)
- LDLR (low density lipoprotein receptor)
- MIIP (migration and invasion inhibitory protein)
- COMT (catechol-O-methyltransferase)
- RRP1B (ribosomal RNA processing 1B)
- PSMA1 (proteasome 20S subunit alpha 1)
- PLTP (phospholipid transfer protein)
- CRK (CRK proto-oncogene, adaptor protein)
- PCSK6 (proprotein convertase subtilisin/kexin type 6)
- SOX4 (SRY-box transcription factor 4)
- CYB561 (cytochrome b561)
- ASIC1 (acid sensing ion channel subunit 1)
- OGFOD2 (2-oxoglutarate and iron dependent oxygenase domain containing 2)
- JRKL (JRK like)
- PPP1R7 (protein phosphatase 1 regulatory subunit 7)
- HEG1 (heart development protein with EGF like domains 1)
- TMEM70 (transmembrane protein 70)
- BAHCC1 (BAH domain and coiled-coil containing 1)
- PLA2G6 (phospholipase A2 group VI)
- MTHFD2L (methylenetetrahydrofolate dehydrogenase (NADP+ dependent) 2 like)
- LOC100287552
- ACVR2A (activin A receptor type 2A)
- OTULINL (OTU deubiquitinase with linear linkage specificity like)
- TELO2 (telomere maintenance 2)
- ERO1A (endoplasmic reticulum oxidoreductase 1 alpha)
- MINDY1 (MINDY lysine 48 deubiquitinase 1)
- WDR13 (WD repeat domain 13)
- TMT1A (thiol methyltransferase 1A)
- CYLD (CYLD lysine 63 deubiquitinase)
- NUMA1 (nuclear mitotic apparatus protein 1)
- ACTC1 (actin alpha cardiac muscle 1)
- PHYH (phytanoyl-CoA 2-hydroxylase)
- MYCL (MYCL proto-oncogene, bHLH transcription factor)
- TMEM161A (transmembrane protein 161A)
- H4C11 (H4 clustered histone 11)
- ARIH2 (ariadne RBR E3 ubiquitin protein ligase 2)
- TMEM164 (transmembrane protein 164)
- MAFF (MAF bZIP transcription factor F)
- WIZ (WIZ zinc finger)
- MARS1 (methionyl-tRNA synthetase 1)
- ATG13 (autophagy related 13)
- THTPA (thiamine triphosphatase)
- FBXO31 (F-box protein 31)
- ZNF580 (zinc finger protein 580)
- YKT6 (YKT6 vesicular SNARE protein)
- MAPKBP1 (mitogen-activated protein kinase binding protein 1)
- RECQL4 (RecQ like helicase 4)
- MAML3 (mastermind like transcriptional coactivator 3)
- ALKBH4 (alkB homolog 4, lysine demethylase)
- SETD4 (SET domain containing 4)
- BCL3 (BCL3 transcription coactivator)
- TMED1 (transmembrane p24 trafficking protein 1)
- PRDM4 (PR/SET domain 4)
- SMAD3 (SMAD family member 3)
- ERLIN2 (ER lipid raft associated 2)
- USP2 (ubiquitin specific peptidase 2)
- PPFIBP1 (PPFIB scaffold protein 1)
- IRF2BP1 (interferon regulatory factor 2 binding protein 1)
- PIDD1 (p53-induced death domain protein 1)
- PKP4 (plakophilin 4)
- RPL13P5 (ribosomal protein L13 pseudogene 5)
- TRABD (TraB domain containing)
- EPOR (erythropoietin receptor)
- PLIN2 (perilipin 2)
- PDS5A (PDS5 cohesin associated factor A)
- LUC7L2 (LUC7 like 2, pre-mRNA splicing factor)
- MPPE1 (metallophosphoesterase 1)
- STX2 (syntaxin 2)
- IGFBP6 (insulin like growth factor binding protein 6)
- MAEA (macrophage erythroblast attacher, E3 ubiquitin ligase)
- CHST5 (carbohydrate sulfotransferase 5)
- SSH3 (slingshot protein phosphatase 3)
- PLCG1 (phospholipase C gamma 1)
- FN1 (fibronectin 1)
- GYPB (glycophorin B (MNS blood group))
- SURF2 (surfeit 2)
- CBFA2T2 (CBFA2/RUNX1 partner transcriptional co-repressor 2)
- DDAH2 (DDAH family member 2, ADMA-independent)
- ELMO2 (engulfment and cell motility 2)
- CCDC88C (coiled-coil and HOOK domain protein 88C)
- CDKN2C (cyclin dependent kinase inhibitor 2C)
- POLD4 (DNA polymerase delta 4, accessory subunit)
- ATAD2B (ATPase family AAA domain containing 2B)
- ARPC4 (actin related protein 2/3 complex subunit 4)
- F11R (F11 receptor)
- TBC1D22A (TBC1 domain family member 22A)
- NPRL2 (NPR2 like, GATOR1 complex subunit)
- NUDT1 (nudix hydrolase 1)
- MINK1 (misshapen like kinase 1)
- SHARPIN (SHANK associated RH domain interactor)
- AP4M1 (adaptor related protein complex 4 subunit mu 1)
- BCL6 (BCL6 transcription repressor)
- GNB1L (G protein subunit beta 1 like)
- TSKU (tsukushi, small leucine rich proteoglycan)

Down-regulated or lower (100):
- APBB3 (amyloid beta precursor protein binding family B member 3)
- ARGLU1 (arginine and glutamate rich 1)
- ATG9A (autophagy related 9A)
- ATP8B1 (ATPase phospholipid transporting 8B1)
- ATXN2 (ataxin 2)
- AXIN1 (axin 1)
- B3GNT1
- B3GNT2 (UDP-GlcNAc:betaGal beta-1,3-N-acetylglucosaminyltransferase 2)
- BBC3 (BCL2 binding component 3)
- C11orf68 (chromosome 11 open reading frame 68)
- CALCOCO1 (calcium binding and coiled-coil domain 1)
- CCDC6 (coiled-coil domain containing 6)
- CD1A (CD1a molecule)
- CD248 (CD248 molecule)
- CD38 (CD38 molecule)
- CDC7 (cell division cycle 7)
- CEND1 (cell cycle exit and neuronal differentiation 1)
- CFAP74 (cilia and flagella associated protein 74)
- CHRNA2 (cholinergic receptor nicotinic alpha 2 subunit)
- CHST10 (carbohydrate sulfotransferase 10)
- CPA2 (carboxypeptidase A2)
- CTDNEP1 (CTD nuclear envelope phosphatase 1)
- DCAF16 (DDB1 and CUL4 associated factor 16)
- DDX31 (DEAD-box helicase 31)
- DIP2A (DIP2 acetate--CoA ligase A)
- DPH2 (diphthamide biosynthesis 2)
- EDC4 (enhancer of mRNA decapping 4)
- EIF2AK2 (eukaryotic translation initiation factor 2 alpha kinase 2)
- ERCC5 (ERCC excision repair 5, endonuclease)
- ERMP1 (endoplasmic reticulum metallopeptidase 1)
- EXOC5 (exocyst complex component 5)
- FAM50B (family with sequence similarity 50 member B)
- FANCF (FA complementation group F)
- FHOD1 (formin homology 2 domain containing 1)
- FPGS (folylpolyglutamate synthase)
- GALNT6 (polypeptide N-acetylgalactosaminyltransferase 6)
- GALR3 (galanin receptor 3)
- GBP2 (guanylate binding protein 2)
- GP1BA (glycoprotein Ib platelet subunit alpha)
- GRM4 (glutamate metabotropic receptor 4)
- GSTM3 (glutathione S-transferase mu 3)
- GUSBP3 (GUSB pseudogene 3)
- HMGB3P1 (high mobility group box 3 pseudogene 1)
- HP (haptoglobin)
- IFIT2 (interferon induced protein with tetratricopeptide repeats 2)
- INO80D (INO80 complex subunit D)
- ITPKC (inositol-trisphosphate 3-kinase C)
- KIF20B (kinesin family member 20B)
- KIFC1 (kinesin family member C1)
- KLHDC10 (kelch domain containing 10)
- KRT38 (keratin 38)
- LIG3 (DNA ligase 3)
- LRP3 (LDL receptor related protein 3)
- MACIR (macrophage immunometabolism regulator)
- MAGT1 (magnesium transporter 1)
- MAP1S (microtubule associated protein 1S)
- MBTD1 (mbt domain containing 1)
- MLPH (melanophilin)
- MON1B (MON1 vesicular trafficking associated B)
- NPDC1 (neural proliferation, differentiation and control 1)
- NUDT6 (nudix hydrolase 6)
- PAK1IP1 (PAK1 interacting protein 1)
- PGLYRP4 (peptidoglycan recognition protein 4)
- PGPEP1 (pyroglutamyl-peptidase I)
- PID1 (phosphotyrosine interaction domain containing 1)
- PIEZO1 (piezo type mechanosensitive ion channel component 1 (Er blood group))
- PIK3R5 (phosphoinositide-3-kinase regulatory subunit 5)
- POLR1HASP (POLR1H antisense, pseudogene)
- POMT1 (protein O-mannosyltransferase 1)
- PPDPF (pancreatic progenitor cell differentiation and proliferation factor)
- PPIEL (peptidylprolyl isomerase E like (pseudogene))
- PPP1R14D (protein phosphatase 1 regulatory inhibitor subunit 14D)
- QTRT2 (queuine tRNA-ribosyltransferase accessory subunit 2)
- RASA2 (RAS p21 protein activator 2)
- RBMS3 (RNA binding motif single stranded interacting protein 3)
- RETREG3 (reticulophagy regulator family member 3)
- RIC8A (RIC8 guanine nucleotide exchange factor A)
- RPS4Y1 (ribosomal protein S4 Y-linked 1)
- SCAMP5 (secretory carrier membrane protein 5)
- SCN10A (sodium voltage-gated channel alpha subunit 10)
- SGK1 (serum/glucocorticoid regulated kinase 1)
- SLC10A1 (solute carrier family 10 member 1)
- SLC12A2 (solute carrier family 12 member 2)
- SLC12A7 (solute carrier family 12 member 7)
- SLC41A3 (solute carrier family 41 member 3)
- SPRING1 (SREBF pathway regulator in golgi 1)
- SPX (spexin hormone)
- STARD8 (StAR related lipid transfer domain containing 8)
- TBL1XR1 (TBL1X/Y related 1)
- TM7SF3 (transmembrane 7 superfamily member 3)
- TMEM127 (transmembrane protein 127)
- TMEM62 (transmembrane protein 62)
- TPRA1 (transmembrane protein adipocyte associated 1)
- TRIM45 (tripartite motif containing 45)
- TRMT2B (tRNA methyltransferase 2B)
- TSPAN32 (tetraspanin 32)
- URM1 (ubiquitin related modifier 1)
- XKR8 (XK related 8)
- ZDHHC18 (zDHHC palmitoyltransferase 18)
- ZNF140 (zinc finger protein 140)

Gene set: norfloxacin-1406
